Organism: Homo sapiens
Source: Harmonizome dataset LINCS L1000 CMAP Chemical Perturbation Consensus Signatures
Set type: small molecule perturbation
Association: gene-small molecule associations by differential expression of gene following small molecule perturbation
Measurement: gene expression by L1000 assay

Increased expression (8):
- MKNK1 (MAPK interacting serine/threonine kinase 1)
- LGALS8 (galectin 8)
- COPS7A (COP9 signalosome subunit 7A)
- DOK2 (docking protein 2)
- DFFB (DNA fragmentation factor subunit beta)
- LIMA1 (LIM domain and actin binding 1)
- CLEC2B (C-type lectin domain family 2 member B)
- PGAM1 (phosphoglycerate mutase 1)

Decreased expression (5):
TRAPPC12, STUB1, TRIM10, STON1, ELANE

Gene set: C2-dihydroceramide
